Screen: Regulation of transferrin uptake in HuH-7
Species: Homo sapiens
Database: BioGRID ORCS
Description: Genes with a significant negative score show reduced transferrin uptake upon KO, genes with a significant positive score show increased transferrin uptake upon KO
Cells: HuH-7 (Hepatoma Cell Line)
Setup: Timecourse, 14 Days
Phenotype: protein/peptide accumulation
Library: CRISPRn targeted library (Ginsburg, 2021) (CRISPRn, knockout, Cas9)
Format: Pool, phenotype screen
Genes scored: 1752
Analysis: MaGeCK
Hit criterion: Score.2 (FDR) < 0.05 OR Score.4 (FDR) < 0.05
Study: Emmer BT (2021), PMID 33513160

Hits (43):
- TFRC (transferrin receptor): MAGeCK neg score 5.18e-35
- FNDC3B (fibronectin type III domain containing 3B): MAGeCK neg score 1.28e-20
- MED12 (mediator complex subunit 12): MAGeCK neg score 2.63e-10
- VPS29 (VPS29 retromer complex component): MAGeCK neg score 4.84e-09
- USP22 (ubiquitin specific peptidase 22): MAGeCK neg score 2.28e-08
- GET1 (guided entry of tail-anchored proteins factor 1): MAGeCK neg score 9.66e-08
- PTPMT1 (protein tyrosine phosphatase mitochondrial 1): MAGeCK neg score 1.33e-07
- CSNK1A1 (casein kinase 1 alpha 1): MAGeCK neg score 1.34e-06
- GNB1L (G protein subunit beta 1 like): MAGeCK neg score 1.93e-06
- GIGYF2 (GRB10 interacting GYF protein 2): MAGeCK neg score 2.9e-06
- RACK1 (receptor for activated C kinase 1): MAGeCK neg score 4.58e-06
- POLR3H (RNA polymerase III subunit H): MAGeCK neg score 4.67e-06
- WDR82 (WD repeat domain 82): MAGeCK neg score 6.35e-06
- DYRK1A (dual specificity tyrosine phosphorylation regulated kinase 1A): MAGeCK neg score 6.52e-06
- STT3A (STT3 oligosaccharyltransferase complex catalytic subunit A): MAGeCK neg score 1.25e-05
- PGS1 (phosphatidylglycerophosphate synthase 1): MAGeCK neg score 1.44e-05
- CDIPT (CDP-diacylglycerol--inositol 3-phosphatidyltransferase): MAGeCK neg score 2.39e-05
- UBE2G2 (ubiquitin conjugating enzyme E2 G2): MAGeCK neg score 3.33e-05
- SRP14 (signal recognition particle 14): MAGeCK neg score 3.83e-05
- PROX1 (prospero homeobox 1): MAGeCK neg score 4.52e-05
- ARPC4 (actin related protein 2/3 complex subunit 4): MAGeCK neg score 4.66e-05
- VPS35 (VPS35 retromer complex component): MAGeCK neg score 7.13e-05
- MSTO1 (misato mitochondrial distribution and morphology regulator 1): MAGeCK neg score 7.21e-05
- TAF2 (TATA-box binding protein associated factor 2): MAGeCK neg score 7.56e-05
- GSK3B (glycogen synthase kinase 3 beta): MAGeCK neg score 0.318
- ARIH1 (ariadne RBR E3 ubiquitin protein ligase 1): MAGeCK neg score 0.348
- EGLN2 (egl-9 family hypoxia inducible factor 2): MAGeCK neg score 0.783
- EEFSEC (eukaryotic elongation factor, selenocysteine-tRNA specific): MAGeCK neg score 0.845
- RAB10 (RAB10, member RAS oncogene family): MAGeCK neg score 0.88
- DENND4A (DENN domain containing 4A): MAGeCK neg score 0.982
- IRF2BP2 (interferon regulatory factor 2 binding protein 2): MAGeCK neg score 0.995
- EXOC1 (exocyst complex component 1): MAGeCK neg score 0.998
- FBXL5 (F-box and leucine rich repeat protein 5): MAGeCK neg score 0.999
- BRME1 (break repair meiotic recombinase recruitment factor 1): MAGeCK neg score 1
- HDAC3 (histone deacetylase 3): MAGeCK neg score 1
- SCAP (SREBF chaperone): MAGeCK neg score 1
- MBTPS1 (membrane bound transcription factor peptidase, site 1): MAGeCK neg score 1
- EXOC8 (exocyst complex component 8): MAGeCK neg score 1
- CERS2 (ceramide synthase 2): MAGeCK neg score 1
- EXOC7 (exocyst complex component 7): MAGeCK neg score 1
- AP2M1 (adaptor related protein complex 2 subunit mu 1): MAGeCK neg score 1
- RABIF (RAB interacting factor): MAGeCK neg score 1
- GDI2 (GDP dissociation inhibitor 2): MAGeCK neg score 1
